LJP007 A549 24H-tivozanib-10
Homo sapiens, Enrichr library LINCS L1000 Chem Pert

Set type: genes differentially expressed after treatment with a drug or compound
Resource: https://clue.io/

Up-regulated or higher (14):
- NXN (nucleoredoxin)
- CES1 (carboxylesterase 1)
- MINDY1 (MINDY lysine 48 deubiquitinase 1)
- GADD45B (growth arrest and DNA damage inducible beta)
- ACAT2 (acetyl-CoA acetyltransferase 2)
- C1QB (complement C1q B chain)
- HLA-DQB1 (major histocompatibility complex, class II, DQ beta 1)
- FCGBP (Fc gamma binding protein)
- HOOK2 (hook microtubule tethering protein 2)
- IGLV2-23 (immunoglobulin lambda variable 2-23)
- CA2 (carbonic anhydrase 2)
- CRYAB (crystallin alpha B)
- BEX1 (brain expressed X-linked 1)
- GPX3 (glutathione peroxidase 3)

Down-regulated or lower (7):
ANXA1, CXCL5, CXCL8, HBB, HOXC6, KYNU, S100P
